Voclosporin Tacrolimus Secretion Islets GSE156903 1
Homo sapiens, Enrichr library RNAseq Automatic GEO Signatures Human

Study: GSE156903
Set type: genes differentially expressed between conditions of a GEO RNA-seq study

Up-regulated or higher (250):
MCM10, EGR4, ZNF362, ZSCAN2, UBXN2A, SHISA4, TNFRSF9, WASF2, ZNF200, CCDC117, SKP2, PTMS, NAA60, GIGYF1, ZNF224, POPDC2, EEIG1, PEDS1, TNC, CEP20, DRD2, RRP8, GDF9, ACKR2, MOSMO,
PDCD4, AL023875.1, CCDC85C, CABYR, SPACA6, UBXN1, GTF2IP13, TEKTIP1, RPS18P9, TFAP4, FOXA3, FLT3LG, ESCO2, SMARCD3, RGL3, ANP32B, BATF2, POLM, PPP1R10, WDR62, CCDC87, NUP37, DERA, GLIPR2, LYRM1,
KIAA0930, CCDC162P, F12, CICP14, UBN2, TP53, ZNF736, ZNF2, PRKCSH, RP11-466H18.1, MKNK2, CSNK2A2, RP11-949J7.8, NAP1L1P1, CARINH, ZBTB7A, HAS2, AP4B1, ISCA1P1, LAMA5, ZC3H6, ZNF717, NEDD4, PATZ1, RP11-475I24.9,
CLSPN, MEPCE, PRH1-PRR4, MCM7, THAP6, TP53INP1, CYP2C8, CALML4, ELL3, NOP53, RP11-274B21.2, PRR15L, EHD1, MIR1199, IRAG2, JAK3, DGCR6, ZNF20, AC125232.1, KIF14, PKMYT1, TBKBP1, ACTR5, EIF4EBP3, DNA2,
SLC51A, RP11-2C24.9, SPC24, RP11-326A19.5, NOL9, LIG1, EIF4EP2, MLLT6, ARMC7, PLAGL2, SPATA31H1, HNF4A, FRK, PIGL, PABPC1, HDIP1, ZNF443, AC013264.1, SSTR5, IKBKGP1, TIMM9, PIDD1, NEURL2, HHLA1, HNRNPA1L3,
REM2, NPIPB5, NEMP2, MOB3A, TLE6, HMBOX1, LY6G5C, MYOZ1, SNTG2, ZNF557, SOX6, LDB1, VRK1, TMEM91, TET3, DCP2, GOLGA8J, VAV1, CENPU, RP11-849H4.2, SETD1B, EIF3D, CEP55, SLC16A10, LMO2,
PRR14, FRMD4B, ADAMTS17, RTL10, EPHB1, EIF3H, CCDC120, CASZ1, CTD-3105H18.14, FO538757.1, ZNF596, MAPK4, ZCCHC9, ZNF250, NASP, TOP1MT, LDLRAD1, FUZ, NR0B2, ARPC4-TTLL3, ZNF491, PRPH, KAZN, ABHD14A-ACY1, EMP3,
GTF2A1, TIMP3, DTL, USP46, CAPS, MEIS3P2, SGF29, SMG1P7, IQSEC2, ANKDD1A, RABL6, PRKCD, CXCR5, HEXD, KLHDC9, MAP3K3, CLN3, ITPRIPL1, GPX2, SLC2A4RG, NTAQ1, GPR183, CHDH, RPSAP9, TAMALIN,
ZNF763, ZNF837, TRAPPC6A, NELL2, CHEK1, LONRF1, RAD51, AURKB, NSUN5P1, THAP3, NHERF1, ZNF274, PUS3, ABCA17P, ZNF439, HBEGF, SYF2, PCGF6, MID1IP1, CSK, TRIM56, NAP1L1, IGBP1, CA14, RPS6KA5,
MAPK11, MBD6, NGFR, PLGLB1, SNX27, TMEM191A, RP11-213G2.3, POLR1E, OAZ3, HAUS4, FBXL20, NFIC, DNM1P47, ACVR2B, DPH1, ZNF232, FFAR2, C1orf35, NIBAN3, FAM157A, ADAMTS16, RPL14P1, RREB1, NABP1, HS3ST3A1

Down-regulated or lower (250):
GFPT1, CNIH3, DAPK1, LMLN, SCFD2, AC073333.1, PJA2, AMER2, PCSK1, ATP2B1, GPR3, CD46, NCALD, PCDHGA6, PITPNM1, PPP5C, GON7, SEC24D, SKIC2, NPTN, SGIP1, TASP1, MOGS, ARL6, FNDC9,
AC007192.4, TXNDC11, VPS41, GNB5, G6PC2, TCTN3, UNC50, CCDC184, SNX25, UBE2SP2, METTL6, NKIRAS1, SELENOK, CAPN8, AGPAT5, ICAM2, E2F5, PABPC1P4, SORT1, RP1-95L4.4, CCDC89, SGSM3, SLC25A20, CTD-2550O8.5, PTS,
CLSTN3, KIFBP, CDC73, BUB1B-PAK6, SMOC1, CNTNAP5, CAP2, ZRANB2, OXCT2P1, ABCF3, TBC1D22A, ANKRD42, PPP1R1A, SRRT, SLC7A2, MAN1B1, SCG2, EFCAB12, OGT, ACKR4, UNC13A, DIS3L2, SCARB2, PYY, NDUFC2-KCTD14,
ZNF8-ERVK3-1, CLBA1, TNFRSF19, STIMATE-MUSTN1, RAB3GAP2, VDR, NR4A3, HSD17B12, KLHL41, CAMK2G, GPR6, THNSL1, KIF17, RP11-211N8.3, ARPP19, RHOB, MYOM1, ARL3, PCID2, SRP9P1, DNAJB5, TMF1, SLC35A2, COQ2, MTMR6,
MSI2, NAP1L5, FABP5, PITPNA, SUN1, SYNGAP1, PARM1, PPP1R12C, KIAA0319, SLC38A12, SUCLA2, MSANTD1, DUSP3, GPR135, SFRP1, NME7, HSPA13, ASPSCR1, CEP85L, MCTS2, ALPK3, GRAMD4, MICOS10-NBL1, MFSD1, AC068533.7,
MTMR7, POFUT2, NCSTN, FAM163A, NBL1, MRC1, HOPX, DAP, LINC03124, RHEBP2, SLC8A3, PPM1K, RP11-460G11.2, SLC35G2, MSH5-SAPCD1, CSRNP1, CITED2, PCDH17, FAM131A, BCKDHB, ERFE, FAM216A, FUCA1, PDE1B, TMED3,
RAB39A, PEMT, IAPP, MUC13, SYT16, FAM91A1, CFAP251, RP11-665C16.9, MON2, SMIM11B, AL513412.1, PHTF2, LGI2, PC, LBH, NEU1, MATCAP2, TBL1X, PER1, RP11-724O16.1, PAM, B9D1, MBOAT4, RP11-449H3.3, MFSD6L,
CDKL3, PCK1, TBC1D30, TRAPPC9, MLIP, SLC8A1, KCNK12, CNTN1, BZW1P2, ACOT13, DNAJC12, AF011889.5, ANKRD44, PRXL2C, RASD1, HYPK, CPE, NUP210, PPME1, GLT8D1, DHTKD1, CCDC13, TRPC4, RP1-241P17.4, SFXN2,
MAPK8IP1, ITGA10, PTGES3L-AARSD1, CNNM1, PRKAR1A, AKIRIN1, MMP3, HSPB7, PREPL, RP11-574F21.3, SYT5, IFT43, BLTP2, FAM169A, TUBB1, IRS2, FOS, RFK, LRRC10B, HDAC6, SYT4, SELENOI, SLC7A4, NR4A2, COPA,
EPG5, CREM, VWA7, RAB3B, TAS2R14, ANXA7, ATG4A, FADS1, TRMU, DNAJA4, ETV5, DDX10, PDK4, RP11-20I23.1, DDX19A, RPAP3, ABCB8, ASAH1, MRPL17, PCDHB16, ASB4, CHPF2, LMBRD1, TEKT2, PARP8
